Set: LJP008 MCF7 24H-olaparib-10
Species: Homo sapiens
Database: Enrichr library LINCS L1000 Chem Pert
Set type: genes differentially expressed after treatment with a drug or compound
Resource: https://clue.io/

Up-regulated or higher (75):
- AGL (amylo-alpha-1,6-glucosidase and 4-alpha-glucanotransferase)
- ALDH2 (aldehyde dehydrogenase 2 family member)
- ALDH3A2 (aldehyde dehydrogenase 3 family member A2)
- ARHGEF2 (Rho/Rac guanine nucleotide exchange factor 2)
- BASP1 (brain abundant membrane attached signal protein 1)
- BEX1 (brain expressed X-linked 1)
- CALML3 (calmodulin like 3)
- CCND2 (cyclin D2)
- CD44 (CD44 molecule (IN blood group))
- CDH1 (cadherin 1)
- CDKN1A (cyclin dependent kinase inhibitor 1A)
- CEACAM1 (CEA cell adhesion molecule 1)
- CORO1A (coronin 1A)
- CRYBG1 (crystallin beta-gamma domain containing 1)
- CSTA (cystatin A)
- CTSH (cathepsin H)
- CXCL10 (C-X-C motif chemokine ligand 10)
- CXCL12 (C-X-C motif chemokine ligand 12)
- CXCR4 (C-X-C motif chemokine receptor 4)
- DDB2 (damage specific DNA binding protein 2)
- DDIT4 (DNA damage inducible transcript 4)
- FBXL12 (F-box and leucine rich repeat protein 12)
- FOXN3 (forkhead box N3)
- FRS2 (fibroblast growth factor receptor substrate 2)
- GADD45A (growth arrest and DNA damage inducible alpha)
- GATA6 (GATA binding protein 6)
- GEM (GTP binding protein overexpressed in skeletal muscle)
- GSN (gelsolin)
- GSTA1 (glutathione S-transferase alpha 1)
- HLA-DQA1 (major histocompatibility complex, class II, DQ alpha 1)
- HLA-DQB1 (major histocompatibility complex, class II, DQ beta 1)
- IGL (immunoglobulin lambda locus)
- IQGAP1 (IQ motif containing GTPase activating protein 1)
- ISOC1 (isochorismatase domain containing 1)
- ITGB2 (integrin subunit beta 2)
- JAG1 (jagged canonical Notch ligand 1)
- KLF4 (KLF transcription factor 4)
- KRT15 (keratin 15)
- LAPTM5 (lysosomal protein transmembrane 5)
- LGALS2 (galectin 2)
- MAP2K5 (mitogen-activated protein kinase kinase 5)
- MBNL2 (muscleblind like splicing regulator 2)
- MDM2 (MDM2 proto-oncogene)
- MEST (mesoderm specific transcript)
- MNDA (myeloid cell nuclear differentiation antigen)
- MTSS1 (MTSS I-BAR domain containing 1)
- NCAM1 (neural cell adhesion molecule 1)
- NEFH (neurofilament heavy chain)
- NEFL (neurofilament light chain)
- NREP (neuronal regeneration related protein)
- OLFM4 (olfactomedin 4)
- PDZRN3 (PDZ domain containing ring finger 3)
- PEG10 (paternally expressed 10)
- PLAC8 (placenta associated 8)
- PLBD1 (phospholipase B domain containing 1)
- PRUNE2 (prune homolog 2 with BCH domain)
- PTPRC (protein tyrosine phosphatase receptor type C)
- PTPRK (protein tyrosine phosphatase receptor type K)
- RTN1 (reticulon 1)
- SERPINB5 (serpin family B member 5)
- SERPINB9 (serpin family B member 9)
- SETBP1 (SET binding protein 1)
- SHB (SH2 domain containing adaptor protein B)
- SIK1 (salt inducible kinase 1)
- SOX9 (SRY-box transcription factor 9)
- STC1 (stanniocalcin 1)
- SVIL (supervillin)
- TESK1 (testis associated actin remodelling kinase 1)
- TGFB3 (transforming growth factor beta 3)
- TRIM22 (tripartite motif containing 22)
- TSPAN8 (tetraspanin 8)
- TXNIP (thioredoxin interacting protein)
- VGLL4 (vestigial like family member 4)
- ZNF274 (zinc finger protein 274)
- ZNF318 (zinc finger protein 318)

Down-regulated or lower (26):
- ATF5 (activating transcription factor 5)
- CDC45 (cell division cycle 45)
- CHN1 (chimerin 1)
- CLU (clusterin)
- CSRP2 (cysteine and glycine rich protein 2)
- EPHA4 (EPH receptor A4)
- EREG (epiregulin)
- FASN (fatty acid synthase)
- FKBP1A (FKBP prolyl isomerase 1A)
- GOLGA8A (golgin A8 family member A)
- GOLGA8B (golgin A8 family member B)
- GRWD1 (glutamate rich WD repeat containing 1)
- GSDME (gasdermin E)
- GUCY1A1 (guanylate cyclase 1 soluble subunit alpha 1)
- HP (haptoglobin)
- MAPKAPK5 (MAPK activated protein kinase 5)
- MT1E (metallothionein 1E)
- PEA15 (proliferation and apoptosis adaptor protein 15)
- SCGB2A1 (secretoglobin family 2A member 1)
- SFRP1 (secreted frizzled related protein 1)
- SHC1 (SHC adaptor protein 1)
- SLC16A6 (solute carrier family 16 member 6)
- SLC39A8 (solute carrier family 39 member 8)
- TEX10 (testis expressed 10)
- TIMP3 (TIMP metallopeptidase inhibitor 3)
- UTP14A (UTP14A small subunit processome component)
